# Bivalent H3K27me3 And H3K4me3-enriched Genes In MSNs Of Adult Mice PMID27526204

Organism: Homo sapiens
Source: Enrichr library HDSigDB Human 2021
Set type: gene signatures collected for Huntington's disease research
Resource: https://www.hdinhd.org/

Genes (832):
SLC60A1, DOCK8, VSX1, CGB1, OTP, PAPPA, CASZ1, EGLN3, RARRES1, CDX2, ZIC5, ITPR3, ERBB3, EGFR, TBX20, RXFP3, FGFR3, DIO3OS, DLX4, TWIST1, EN1, TDRD6, SKOR2, ATP12A, CBLN1,
TRAF4, ASCL2, EPHB4, PSD2, SH3BP2, TENT5A, UACA, SFRP5, CARD10, PTPRK, KDR, KLK8, TP53I13, PTHLH, KANK2, EMX1, HLA-DQB1, NOG, RET, FEZF1, WNT9A, CDKN1C, EFR3A, HOXD1, LIN28A,
HTRA1, LATS2, EGFLAM, ALX4, SLC35D3, TRIM10, FOXC1, IGDCC3, GAREM2, LOXL3, GSX2, LIMS2, SHC4, FOXF1, HOPX, FOXJ1, ZIC2, NXNL2, HOXB9, GRK3, SHISA3, ADRA2A, DOCK5, PAX1, FZD7,
PTPN18, CHRNA3, ZFP36L2, SMTNL2, PITX3, SP9, SNED1, TRABD2B, UTF1, IGFBP7, SIX2, HMX1, FGFRL1, MNX1, GALR2, PRDM1, NPR3, KIF26A, SLC6A2, UCN, E2F8, NKX2-8, FOXQ1, TICRR, AATF,
EN2, SHOX2, OR2I1, OVOL2, IGF2-AS, CCDC136, CLDN3, ADAMTS1, CBLN2, CCND1, LRP2, SALL1, PROKR2, SIM2, APOBR, TBR1, ADORA2B, GSC, IGF2BP1, IRX3, B3GNT7, HCRTR1, ITPKB, LFNG, OTOP1,
ARHGAP22, NTN4, AJUBA, PAWR, FOXB2, TMEM51, FEZF2, ISL2, ZNF423, ITGA4, PITX1, HLA-DQB2, MEGF11, KIT, GATA6, WNT9B, DMRTA2, DMRT3, PPM1E, SIX1, IGFBPL1, SGSH, VGLL2, NPAS1, FOXE3,
RAPGEF3, CDC50B, ETNK2, HHEX, KCNK5, TLE2, ARTN, BARX1, MDGA1, CDKN2C, CH25H, CD83, GSX1, OLIG3, PTH1R, FOXA3, TYMP, CAVIN1, TSPAN18, GALR1, VSIG10, CILP2, GRHL2, LMX1B, GCHFR,
IGDCC4, PRR5L, IFITM10, CASTOR1, WNT6, SLC13A5, FZD2, OCLN, PARD3B, RAB3IL1, COL27A1, DBX1, FOXD4, CLCF1, TRIM47, PPARA, GALNT9, JAM2, TSHZ2, OSR2, NKX2-3, ST14, COMP, HTR1A, RAB20,
LHX5, BMP8A, ZDBF2, TSHZ3, GDF7, TLX2, HMGA2, FGF5, ZBTB16, GRIN2C, HOXB6, GJA3, HOXC12, MSX1, RAX, HAND1, LMX1A, COLGALT2, MET, NBL1, FZD5, SLC26A4, PPM1J, HOXA6, TSPAN15,
FOXL1, LBX2, ECEL1, P2RX2, CELSR1, LRRN4, TUBB2A, SFRP1, WNT7B, KCNK9, DSCAM, LAD1, BSX, WT1-AS, KBTBD13, MAST1, GAS1, ABHD15, SERTM1, CD109, NPAS3, MIR10B, HOXA5, EMX2OS, WSCD1,
PTPRU, LYPD3, TFAP2A, SLC16A9, FOXD1, MPZL2, HOXB5, SLC26A11, DLX1, MIR196B, CD14, RBPMS2, ADRA1D, SDK1, COL26A1, HNF1B, SOX1-OT, PAX6, PRKG1, TGFB1, FOXD4L6, PAX2, COL5A1, IRX4, MMP15,
CLDN6, CGB7, CPNE7, HOXA3, SOX13, ENTPD2, SNX8, FEV, SFMBT2, HK2, ADRB3, WNT10B, CXCL12, VWA2, NFATC1, ADRB2, LRRC75B, KANK4, ADCY4, SIM1, KLF2, HOXA4, FAT4, KCNC4, DRD4,
CDH1, CGB5, MIR375, SPHK1, TBX1, SPSB4, IRF5, PTPN3, FOXF2, ARHGEF16, PTF1A, TCEA3, ELFN1, HMX3, PHLDA3, RGS9BP, FOXC2, NGF, HOXA7, HEY2, IER2, GRIN3B, DIO3, FARP1, EBF2,
GRIK3, MIR203A, ATP8B1, DTX3L, HOXA11-AS, NR2F2, MESP1, DLX2, SNTB1, ADCYAP1, ESYT3, DLL4, NRARP, IRX2, PDK4, PRDM12, CLN3, FRZB, BARHL2, EVC2, DMBX1, HELT, OTX1, CIMAP1B, PRDM16,
EYA4, SLC43A1, E2F2, PARP9, HOXA2, CGB2, AVPR1A, MYO16, UHRF1, ASIC4, SAPCD2, CECR2, TAP1, PDX1, EFHD1, UNC5B, KAZALD1, CYP1B1, NR5A2, TMEM132C, FOXL2, ID3, RTN4RL2, SYT2, ANKLE1,
PAX9, HAS2, ASIC2, ANKRD27, GATA2, RRAS2, SLC30A3, NTF3, EVX2, LDLRAP1, STEAP3, FOXI3, IHH, TBX18, POU4F1, SMOC2, SLC7A10, INSL3, TBX15, IRF4, VIPR2, SYNGR2, DRD5, RHOJ, TMEM63A,
HOXD10, TMEM108, GHSR, SLC6A4, IRX1, ZNRF4, CHST3, SIX4, SCUBE1, NTRK1, METRNL, TLL2, NKD2, FOXD4L5, PTH2, ASCL1, OXTR, IGF2, NKX2-6, GFI1, IRX6, B3GNT5, TFAP2C, VSX2, C1QL3,
MOB3B, LBX1, COL12A1, TNXA, FLT1, SSTR1, PAX3, GRM6, GATA5, CGB8, TEAD4, TLE3, ADRA1B, LTBP1, ALK, LHX6, PROX1, FZD10-AS1, CPM, GLI2, CCN1, LOXL2, TWIST2, HS3ST6, TAL1,
EMILIN2, TENT5C, OBSCN, DUOXA2, MEGF6, LRG1, HOXD9, FOXD4L1, HOXA11, FLNC, RUNX2, KCNC2, EPHA2, NTF4, GBX2, ZNF536, HS3ST3A1, HOXA10, NKX6-1, FLT3, NKX3-2, INHBB, PADI2, PDE3A, ADCY7,
ZBTB7B, TGIF1, NKX1-2, CYP26A1, EBF1, CYP24A1, ESRP1, NKX6-2, PDGFRA, NEUROG3, CAV1, FZD10, MOS, CATSPERZ, SOX21, NELL1, SMAD6, ALS2CL, KLRG2, MLXIPL, TMEM221, FOXA2, WNT10A, PPM1N, MECOM,
NKX2-5, WIF1, TNXB, TBXT, CACNA1G, CBX8, SFRP2, HOXD11, TLX1, TACSTD2, CA10, HOXA9, EMX2, NXPH4, SALL4, ITGA7, SOX18, LAMA5, TIFA, FOXA1, TBX3, PSMB9, GJB2, DRGX, NAGS,
PMAIP1, CD82, TMEM59L, PDE8A, KIRREL2, GPRC5C, KCNJ8, LGR5, DDAH1, NKX2-1, PPP1R18, NEUROD1, CBLN4, TRIL, NRN1, KNDC1, CXCR4, EVA1B, NKX2-2, SP8, GATA4, SP110, KCNJ6, RNF152, PTGER2,
ITPRIP, VANGL1, RHOC, VIM, COL18A1, RHBDF1, BARHL1, ADAMTS19, SIDT1, NEUROG2, EVX1, TRIM14, FAM110D, PRDM6, TUBB6, CDH3, CLDN10, PSMB8, PLEKHG3, PRODH, TUBB2B, ATF3, NEUROG1, VAX2, USH1G,
ALKAL2, NTN1, NGB, UPP1, CLDN5, P2RY2, NOTUM, SOX1, LHX2, SEZ6L, ADRA2B, SOX3, TMIE, PTPN14, SP5, ZC3HAV1, POU4F2, HS3ST3B1, CEMIP, VWC2, RSPO1, DLX3, SDC1, SOX9, ALDH1A3,
BNC2, PHOX2B, LTB4R2, GNAS-AS1, ESPN, PPP1R3G, OSR1, S1PR1, NR2F1, SHE, EVA1C, ONECUT2, ZCCHC24, TBX2, BIK, NHLH2, ATOH1, WNT5A, HOXC10, PRDM13, SNX33, MICOS10-NBL1, CIDEA, SEMA6A, NEUROD2,
NGFR, IRX5, MYOD1, EBF4, PLCG2, GRIN2D, PITX2, CGB3, C1QL2, LHX1, CA4, PDE5A, CDK6, FOXE1, PPP1R3B, CMTM7, IL6R, WNT2B, ANTXR2, CDKN2A, MMP23B, ONECUT3, KLHL14, HMX2, CRYBG1,
A4GALT, FOXD4L3, LAMA1, SLC22A5, INSRR, SLC18A3, NES, VAX1, NOTCH1, POM121L2, BAIAP2L1, FOSL1, GLIS3, RNF220, SALL3, SACK1H, PHLDB2, BMP8B, NRP2, CAPN5, MEOX2, MYO1E, NPR1, PIEZO2, HOXB13,
SOCS3, PMP22, LHFPL2, FOXN4, WNT3, MDFI, BHLHE22, MIR193A, ADM, SLC6A5, TP73, HS3ST2, PRR5, LHB, OVOL1, PRPH, FOXP4, TSKU, ZNF296, SOX7, SERINC2, BHLHE23, TMEM163, ZIC1, PARP12,
HES2, DNAJC22, WNT11, FAM110C, GCNT4, BMP7, GDF6, CPT1A, BARX2, RSPO3, PDLIM2, CREB5, SLC38A3, MIR203B, LIF, MIR26B, DUOX2, KLF14, C1QL1, WNT1, SLC6A3, WDR86, ITPRIPL2, LEF1, SKOR1,
GNA14, FOXD2, GLDN, MKX, TNFRSF12A, LHX4, LHX9, FOXB1, GREM1, LRRC38, ADCY8, MAPK12, RUNX1, POU4F3, EVC, MINAR1, WNT16, NFATC4, MIR10A, AKAIN1, BMP3, ESRP2, TRIM15, CRLF1, EOMES,
TRPC3, SOX6, CD151, GFRA1, DPY19L2, C2CD4D, HOXD12, ONECUT1, DMRT2, DSP, BDNF, MDFIC, KCNQ1, HOXA1, TMC6, ZFP36L1, DPY19L2P2, ABTB2, FOXD4L4, KCNK12, NR2E1, EVA1A, FGF4, CMTM8, KCNS3,
COL2A1, SIX6, NTSR1, FGF8, CRACR2B, RAB11FIP1, COL13A1, TACR1, IRF1, EMILIN3, TLX3, GLDC, RTBDN, RASSF10, DPY19L2P1, LYPD6B, PARP14, NKD1, TFAP2E, PRRX1, TBX4, LRAT, HES1, EDNRB, GGN,
EFS, VASH2, EBF3, RGL3, SYT13, NXPH1, TMPRSS2, FGF19, FZD8, ACTL10, ID2, PROM1, FGF10, SOX14, WNT3A, DOK1, PLPP2, OLIG2, EIF4EBP1, GPRC5B, POPDC3, ACAN, WT1, SLC1A5, ESRRB,
RBPJL, CHST8, CHAT, SVEP1, FLI1, HLX, FOXD3

Study: PMID:27526204
